Organism: Homo sapiens
Source: Harmonizome dataset Tahoe Therapeutics Tahoe 100M Perturbation Atlas
Set type: drug perturbation
Association: gene-drug perturbation associations by differential expression of gene following drug perturbation
Measurement: gene expression by RNA-seq

Increased expression (100):
SERPINE1, ELL2, FAM13A, ERRFI1, SPAG9, HSP90AB1, RBPJ, ADM, WDR45B, BHLHE40, P4HA1, RNMT, ZNF292, SPARC, USP3, NUP58, ATP13A3, PTMA, GOLGA4, NAMPT, PABPC1, NGLY1, RNF24, UBA6, HELZ,
UBR5, KDM3A, MAP4K4, CD109, RNF145, ITGB1, MYH9, DDIT4, HILPDA, ARRDC3, SETD5, INSIG2, CHD1, OGA, PJA2, FTH1, KLF7, RLF, NDRG1, MIMS1, WAC, FNDC3B, LCORL, NDUFV2, TOP2B,
UBA2, NPM1, TXNIP, VAPA, HOOK2, RNF149, RBM39, TAC4, FBXO42, KMT2E, BTAF1, NPEPPS, HIVEP2, SLC6A6, STC1, RB1CC1, TOP2A, HERC3, NECTIN2, RICTOR, KHDRBS3, SEC24A, PPP2R2A, AKAP10, MAP3K2,
IGFBP3, ZNF148, ADAM17, FLNB, PSMD14, SPRED1, SLC2A3, FOXO3, MAP2K1, ZNF654, UGCG, PPFIA1, CEP192, PDPK1, CHSY1, PGK1, CKAP5, KMT2C, DOT1L, SEC23A, TFG, SRP54, RAB8B, SUCO, RASA3

Decreased expression (100):
- KCNMA1 (potassium calcium-activated channel subfamily M alpha 1)
- HMGA2 (high mobility group AT-hook 2)
- CDH13 (cadherin 13)
- COL5A1 (collagen type V alpha 1 chain)
- EXT1 (exostosin glycosyltransferase 1)
- ASPH (aspartate beta-hydroxylase)
- NAV1 (neuron navigator 1)
- VIM (vimentin)
- MYO10 (myosin X)
- GLIS3 (GLIS family zinc finger 3)
- RAI14 (retinoic acid induced 14)
- NALF1 (NALCN channel auxiliary factor 1)
- AHNAK (AHNAK nucleoprotein)
- MAML3 (mastermind like transcriptional coactivator 3)
- AGAP1 (ArfGAP with GTPase domain, ankyrin repeat and PH domain 1)
- ACTG1 (actin gamma 1)
- HSP90AA1 (heat shock protein 90 alpha family class A member 1)
- COL6A3 (collagen type VI alpha 3 chain)
- ZBTB20 (zinc finger and BTB domain containing 20)
- AFF3 (ALF transcription elongation factor 3)
- CXCL8 (C-X-C motif chemokine ligand 8)
- CLMP (CXADR like cell adhesion molecule)
- FMN1 (formin 1)
- TMSB10 (thymosin beta 10)
- FN1 (fibronectin 1)
- DST (dystonin)
- COL6A1 (collagen type VI alpha 1 chain)
- VCL (vinculin)
- SIPA1L1 (signal induced proliferation associated 1 like 1)
- IGF2 (insulin like growth factor 2)
- ITPR2 (inositol 1,4,5-trisphosphate receptor type 2)
- ATXN1 (ataxin 1)
- SIPA1L3 (signal induced proliferation associated 1 like 3)
- LPP (LIM domain containing preferred translocation partner in lipoma)
- ARHGAP22 (Rho GTPase activating protein 22)
- TANC2 (tetratricopeptide repeat, ankyrin repeat and coiled-coil containing 2)
- FRMD4A (FERM domain containing 4A)
- PITPNC1 (phosphatidylinositol transfer protein cytoplasmic 1)
- DIAPH2 (diaphanous related formin 2)
- RPS6 (ribosomal protein S6)
- TPT1 (tumor protein, translationally-controlled 1)
- IL1RAPL1 (interleukin 1 receptor accessory protein like 1)
- SMYD3 (SET and MYND domain containing 3)
- IMMP2L (inner mitochondrial membrane peptidase subunit 2)
- GNB1 (G protein subunit beta 1)
- PRKCA (protein kinase C alpha)
- EFNA5 (ephrin A5)
- CUX1 (cut like homeobox 1)
- INTS6 (integrator complex subunit 6)
- RAD51B (RAD51 paralog B)
- TAS2R14 (taste 2 receptor member 14)
- EGFR (epidermal growth factor receptor)
- PRELID2 (PRELI domain containing 2)
- MBD5 (methyl-CpG binding domain protein 5)
- DCBLD2 (discoidin, CUB and LCCL domain containing 2)
- ZBTB38 (zinc finger and BTB domain containing 38)
- PRSS23 (serine protease 23)
- BPTF (bromodomain PHD finger transcription factor)
- PFKFB4 (6-phosphofructo-2-kinase/fructose-2,6-biphosphatase 4)
- BICD1 (BICD cargo adaptor 1)
- MAGI2 (membrane associated guanylate kinase, WW and PDZ domain containing 2)
- FER (FER tyrosine kinase)
- BRIP1 (BRCA1 interacting DNA helicase 1)
- CCND1 (cyclin D1)
- ANTXR1 (ANTXR cell adhesion molecule 1)
- TPM1 (tropomyosin 1)
- COL6A2 (collagen type VI alpha 2 chain)
- AEBP2 (AE binding protein 2)
- CCDC91 (coiled-coil domain containing 91)
- RIN2 (Ras and Rab interactor 2)
- SUPT3H (SPT3 homolog, SAGA and STAGA complex component)
- PCBP3 (poly(rC) binding protein 3)
- ATRX (ATRX chromatin remodeler)
- INHBA (inhibin subunit beta A)
- ZSWIM6 (zinc finger SWIM-type containing 6)
- EXOC4 (exocyst complex component 4)
- ERC1 (ELKS/RAB6-interacting/CAST family member 1)
- UBE2E2 (ubiquitin conjugating enzyme E2 E2)
- MYO9A (myosin IXA)
- CDK6 (cyclin dependent kinase 6)
- PMEPA1 (prostate transmembrane protein, androgen induced 1)
- KIAA1549L (KIAA1549 like)
- NABP1 (nucleic acid binding protein 1)
- ENO1 (enolase 1)
- FBXL7 (F-box and leucine rich repeat protein 7)
- F3 (coagulation factor III, tissue factor)
- BBS9 (Bardet-Biedl syndrome 9)
- SLC16A3 (solute carrier family 16 member 3)
- ITPR1 (inositol 1,4,5-trisphosphate receptor type 1)
- KCNQ5 (potassium voltage-gated channel subfamily Q member 5)
- WWOX (WW domain containing oxidoreductase)
- PRH1 (proline rich protein HaeIII subfamily 1)
- ATG7 (autophagy related 7)
- LRMDA (leucine rich melanocyte differentiation associated)
- IQCJ-SCHIP1 (IQCJ-SCHIP1 readthrough)
- IGF1R (insulin like growth factor 1 receptor)
- HNRNPA2B1 (heterogeneous nuclear ribonucleoprotein A2/B1)
- SAMD4A (sterile alpha motif domain containing 4A)
- CDK14 (cyclin dependent kinase 14)
- CAPN2 (calpain 2)

Gene list: Osimertinib (mesylate)_HOP62
Osimertinib (mesylate) perturbation in HOP62 cell line (Tahoe Therapeutics)
